# JAS07-008

Organism: Homo sapiens
Source: Enrichr library LINCS L1000 Chem Pert Consensus Sigs
Set type: genes differentially expressed after treatment with a drug or compound
Resource: https://maayanlab.cloud/sigcom-lincs/#/Download

Up-regulated or higher (246):
HLA-DPA1, B4GALT1, CA12, RNASE3, CPE, TNC, GPATCH8, NGRN, GPM6B, KLF9, TGFB1, GEM, ITGA6, SPINK5, PI3, CD34, PSCA, S100B, COG2, C3, BMP2, DCHS1, TPSB2, LAPTM4B, CD74,
CTSG, KRT14, S100A7, CIDEA, ASAP2, FBLN1, CPA3, BTN3A2, CEACAM8, FEZ1, STC2, NMB, PTTG1, CDC20, FN1, PYCARD, PLIN1, SSR4, KRT5, CACNA2D2, FABP4, CXCL14, TPSAB1, PRTN3, ADIPOQ,
METTL5, LRIG1, CSTA, AGTR1, IL1B, DCT, PRKAR2B, FST, RAB38, KHDRBS3, TMPRSS4, LAMC1, KRT20, FKBP9, FGFBP1, ADIRF, NES, SPINK4, TGFBR2, MXRA7, G0S2, CDC45, MMD, MCAM, UGT2A3,
ASPH, TYRP1, FCGRT, JAG1, CCDC85B, USP36, KIF20A, KRT1, NDUFA3, PTP4A3, PFN2, CAPZB, PRG2, TNIK, ALDH3A1, PEG10, AUTS2, GNA13, CIDEC, FAM107A, CST7, ZNF160, CHRDL1, S100A9, APOB,
RNF128, APOLD1, EPX, NRN1, DNAJC12, SOX11, SPRY1, HILPDA, CRK, CD69, CASP1, PJA1, LRRC17, SMYD3, RNF167, GPX2, NT5DC2, S100A8, AKAP12, IKBKE, STAB1, AFP, GPX3, AOC1, JCHAIN,
BPI, PTPRM, DDX3Y, AKR1C1, SYBU, NXT1, SERPINB5, NRCAM, FAM162A, RRP12, TIMP3, SPRR1B, TENT5A, PKP1, HLTF, LGALS3BP, SCD5, FABP5, MS4A3, SH3BGRL, BST2, RGS20, CAV1, RGS1, APOD,
AKAP1, RPS4Y1, CEACAM6, DSTN, BAG1, KRT6A, LTBP1, TYR, EPHA4, CDKN1B, CCL4, YME1L1, TIMP4, BTN3A1, NYNRIN, PRDX2, COCH, KLF5, JMJD6, CD36, KRT10, PIGT, SEMA3A, MARCKS, DNAJA3,
ARHGDIB, IL1RN, GSTA4, CD320, BTG3, NPIPB3, CCL20, CFD, CLC, MRPL40, SERPINB2, AKR1C3, DEFA4, CLCA2, LPL, CASP7, EPAS1, F13A1, TSPAN13, BCL11B, AZU1, GZMK, PLTP, TRIM16, TOX3,
FCGBP, C1QA, RNASE1, CHD7, ACKR3, E2F2, EIF1AY, PLVAP, NTRK2, PCSK2, PMEL, EYA1, GZMA, GNG11, IFI44L, S100P, GPAA1, SPARCL1, HHEX, XCL1, ITM2A, ERGIC3, KDM5D, PNMA2, VWF,
MDK, CFB, AKR1B10, DLD, EFNB2, AKR1C2, DGAT1, CXCL13, ELOVL5, ACKR1, VPREB1, NCBP2, CXADR, ZNF91, CLCA1, KRT6B, JARID2, SPINK1, MYLIP, TCL1A, A2M

Down-regulated or lower (245):
CYP2C8, PRKCA, FBP1, PAPSS2, HK1, GRB14, STAG3, ST3GAL6, HSPA8, HOXC6, BAG3, GNPTAB, HAPLN1, PLK2, PON1, IFRD2, ADAP1, NOX4, RRAS2, WT1, GLB1L2, AASDHPPT, PLA2G7, GMFB, FMO1,
PRKACB, CD40, NFATC3, HS3ST1, PPP2R1B, FNBP1, INHBA, TDO2, RPAP3, STAR, GNE, GCA, AGPAT5, NDP, ALCAM, ENO1, MPP1, ESR1, NAP1L3, LIMS1, FANCL, MAFG, SEC24D, WNT5A, DDX21,
LANCL2, GRB2, AREL1, SHCBP1, TMEM268, ST6GALNAC5, ALDH8A1, UGT2B4, ATP6V1D, CCN1, ALDOB, SCGB1D2, VIM, NCF2, KRT18, APCS, SGK1, SLC47A1, SLC39A8, ZNF107, HTATIP2, EXT1, EGR2, PON3, BIRC2,
EMX2, HMOX1, ANO1, SEC16A, ADIPOR1, FBXW7, NEFH, DOK5, SERPINB9, CTH, CERS2, ABHD10, ALDH5A1, TUT7, SECISBP2L, CLDN10, MCOLN1, HBS1L, ASRGL1, SOAT1, BDNF, HSPH1, TMEM158, CASP10, FUT8,
SLC31A1, HSD17B6, PSMD11, CEMIP, SCGB2A1, FBXO21, PLEKHB2, VCAN, P3H2, LPGAT1, SNX10, CYP4A11, CD1E, RGS4, GCC2, KCND3, CCR2, KIAA0232, MRPS7, ASS1, COL16A1, TBXAS1, ARNT2, BCL2L1, GREB1,
MPPED2, SLC61A1, COL10A1, ZNF217, HYOU1, NEK7, HSPA6, PSMD5, TDG, AFM, KIF1A, CTSZ, DCN, GSTO1, APLP2, MICAL2, TSPAN5, PTGIS, COL5A2, ACP5, FKBP4, DACT1, GGA3, CYP2E1, RTN3,
CCL18, SLC34A2, HCK, TESC, RGS10, MFSD1, RAB11FIP2, IFI30, AMIGO2, AHSA1, ERH, SLF2, CYP1B1, KIAA0513, LACTB2, ACAT1, NEFM, LAT2, EIF5A, MARCO, PLIN3, PLCL1, NUP85, HSD11B1, SH3GL3,
SERINC5, FDPS, EPB41L3, CISH, FCHO1, ALDH1A2, SIDT2, DPYD, ACAA2, HERPUD1, WIPI2, DNAJB1, MED23, CUX1, ARL4A, ANXA1, CHTOP, MED6, KRT7, PEG3, PIEZO1, BHLHE41, NOTCH2, CYB5R2, NLGN4X,
RTN2, ENPP1, TXN, FXYD2, ANK3, ACTR1A, GRHPR, DPYS, SLC31A2, MDFIC, AHNAK, HSPA1A, DMD, NFASC, CD55, DDAH1, TM9SF3, MAGEB2, COPS5, LCP1, TFEC, CRLF3, DPP4, ATP2B1, LZTFL1,
DSE, SYNGR2, ALAD, EGFL6, EHD3, MFAP3L, JPT1, SGMS1, EFHD1, MRPS2, PPBP, MAPK1IP1L, SLC1A1, BGN, STXBP3, CDH2, UGT2B28, ANTXR1, CAMSAP1, OXTR
